BRD-K58774452
Homo sapiens, Harmonizome dataset LINCS L1000 CMAP Chemical Perturbation Consensus Signatures

Set type: small molecule perturbation
Association: gene-small molecule associations by differential expression of gene following small molecule perturbation
Measurement: gene expression by L1000 assay

Increased expression (147):
PSRC1, NUP54, TMEM223, TCEAL1, APEX2, DEK, HMGN4, CDC7, TIA1, PDSS2, HOXA10, FGF5, MRPL2, FPGS, MMACHC, PPP4R1, RFC4, TRIAP1, THAP12, ZBED5, PRR16, WSCD2, NHLRC2, LSM6, TRMT5,
CBX3, WSB1, GREM2, DIMT1, TRMT61B, LATS1, SOCS5, NSL1, FADD, ZMYM1, CDKN2AIP, NUCKS1, LEPR, MACROD1, NIF3L1, NIP7, FGF7, FPGT, HMGXB4, UMPS, DPY19L4, KCNC4, MAGEF1, INTS3, BCKDHB,
DHODH, LCMT2, FAM50B, CCNB1, GNG10, AZF1, MRPS27, LIN7C, ZMYM4, CUL5, ARB2A, KRTAP1-1, MPG, DDX47, CAMKK2, TMEM106B, CCNB2, POU3F4, KRT24, POLR2H, SNRPG, RYK, CPPED1, MTPAP, KRAS,
ECT2, ZNF248, DEPDC1, ZWINT, TOP2A, CCDC85B, MEA1, DNAAF2, ATP13A3, TAGLN, KLF5, MUS81, HAS2, ELP4, PIGV, UTP25, PHACTR2, ANGPT1, HMGN2, ZNF692, AKIP1, SMAD3, MRPL20, MAD2L1, F2RL3,
EXOSC2, THNSL1, SIRT5, USP14, OPA3, PARL, MNAT1, VEGFC, ARHGAP22, PUS7L, PPP1CB, ONECUT2, TMX1, BANF1, MYL12B, ITGA8, IGFBP7, NDUFAF5, NELFB, MIS18A, GNG13, ATF1, PCDHGA10, GEMIN6, PAK1IP1,
KCNJ3, MAK16, SLC25A11, IGSF6, TUBGCP3, FMO3, COQ9, MASP2, GPR45, ACTR3, CCL16, RRAGB, FASTKD1, HNF4A, TIPRL, SIX2, KATNBL1, EXOSC9, OPCML, HAUS4, BMERB1, AIMP1

Decreased expression (179):
BAG3, HSPA6, IQGAP1, HSPH1, HYOU1, BAMBI, DNAJB1, WNK1, MKNK2, COPG1, AFF1, AHSA1, DDIT4, PRDX6, UBAP2, SEC31A, KLHL21, DYNC1H1, ABHD4, TSC22D3, MAN2B2, HERPUD1, P4HB, RACK1, RNF10,
ISG20, DDX27, GLA, ZNF473, DNAJB4, HMOX1, HSP90B1, XBP1, AOC2, SH3GL3, P4HA2, GPC4, IL2RG, SOD1, ATF7IP2, HLA-E, SIK1, HSPA5, DNAJA1, SLC1A4, TRIP12, HSPA1L, PDXDC1, KCNAB2, ARHGAP32,
ATF3, GNRH1, PCNT, EPRS1, TNFSF9, WIPI1, MRPL18, TCP1, EEIG1, KIF13B, HSPA4, AGPAT4, MAFB, ADGRG1, NEDD9, SPAG9, KIAA0513, WHRN, ATF4, NPIPA1, GORASP2, DNAJB6, VCP, OSBP, SCTR,
HLA-B, L1CAM, IARS1, SEMA4A, HLA-F, PDIA6, KRT2, MBOAT7, SLC3A2, KLHL18, LRRC59, ZFAND5, EFNA1, UBE2H, OGA, DNAJB9, RBBP6, GCC1, OSER1, SNRK, RGS2, FEM1C, DUSP8, HECA, HPSE,
HLA-G, PSMD1, FGD6, OPTN, MEF2A, PTPN1, SH3BP5, TUFT1, RAPGEF2, HLA-C, MCM3AP, SLC26A6, SCD, IK, CDK2AP2, SMARCC1, PI4K2A, FOXJ3, ATG13, TESK2, ZC3HAV1, SEL1L, ACAA1, FARP2, CDKN1A,
CAPN9, PNP, SRP14, FAM117A, OAZ1, NRDC, DNAJA4, CTNNBL1, CLN3, MAFG, PKD1P1, FAM53C, TFG, SSR4, AACS, KHDC4, KDM2A, ORC1, NELL2, MAST3, SLC7A1, SEPTIN6, SEC61A2, CANX, ATXN2L,
CARS1, RSRC2, LY9, STRN, CALCOCO2, ZNF304, TMEM164, HSP90AB1, HABP4, CLTB, LRPAP1, MANF, BCL9, CLCN6, MIR22HG, AKAP17A, AGTPBP1, GRB10, ZNF557, ENDOU, CS, CEMIP2, PDCD4, KRT75, TOR1B,
IFI27, ZFC3H1, GFRA3, AGO2
